Organism: Homo sapiens
Source: Enrichr library LINCS L1000 Chem Pert
Set type: genes differentially expressed after treatment with a drug or compound
Resource: https://clue.io/

Up-regulated or higher (29):
CCDC25 INVS DHX38 RRP8 WSB2 AKT1 WNT7A FBLN2 ADD3 MVB12B ARHGAP12 HACD3 CHML CDKN2D FN1 ASB4 RBM15B CCNC TMEM230 LPAL2 CHRNA2 MNAT1 ASRGL1 ULK2 CCL18
SNCA CBLL1 SOX11 SKIC2

Down-regulated or lower (9):
- ACOX1 (acyl-CoA oxidase 1)
- ATXN2L (ataxin 2 like)
- CCND3 (cyclin D3)
- DLEC1 (DLEC1 cilia and flagella associated protein)
- DYNLL1 (dynein light chain LC8-type 1)
- LOXL3 (lysyl oxidase like 3)
- LRP10 (LDL receptor related protein 10)
- NTRK2 (neurotrophic receptor tyrosine kinase 2)
- TUBB6 (tubulin beta 6 class V)

Set: CPC013 VCAP 6H-BRD-K74133369-10.0
